Organism: Homo sapiens
Source: CM4AI KOLF21J CRISPRi Gene Perturbation Atlas, Harmonizome

Up-regulated genes (302):
ABCA8 ABHD15 ACSM1 ACYP2 ADAMTSL2 ADAP1 ADGRG1 ADORA1 AKAP8L ALKAL1 AMH ANKLE1 ANKRD62 ANO3 ANXA8 APBB1IP APOBEC3G APOBEC4 AQP1 AQP7 ARHGAP15 ARL6IP1 ASB12 ASTN2 ATP1A4
B3GALT2 BRICD5 BRINP2 C10orf95 C11orf52 C19orf84 C1orf74 C22orf31 C4orf51 C7 CALY CASR CC2D2B CCL25 CCN3 CCNF CCR10 CD300A CD6 CDCP2 CEP44 CFAP206 CGB7 CHCT1 CKS1B
CLDN18 CLDN22 CLEC19A CLEC2A CMKLR2 CNTNAP3C COL11A2 COL17A1 COXFA4L2 CPTP CRACDL CRHR1 CRYAB CTDSP2 CXCL13 CXCL16 DCPS DCTN5 DLL4 DNAI1 DOK3 DPRX DRC10 DUSP9 EID3
EIF4E ELAVL3 ELMOD1 ENDOU ERFE ERFL ERVFRD-1 ESR2 ETV5 FAM178B FAM240A FAM3D FAM78B FANCG FBLN7 FBXL5 FBXO39 FCRL5 FGF8 FMO2 FNDC11 FPR3 FRAT1 FSHR GABRA4
GAPDHS GBA1 GBX1 GCA GIP GLIS1 GLUD2 GNG8 GPR180 GPRC6A GRB2 GREM2 GREP1 HADH HAL HAPSTR2 HBQ1 HCLS1 HIGD1C HPSE HSD3B7 HTR4 ICAM4 IDH3A IER5
IFI6 IFITM2 IGIP IL17C ILK INHBE INO80D IRX1 IRX2 ITGA10 KCNA1 KCNE5 KCNIP2 KCNIP3 KCNJ13 KCNJ5 KPNA7 LCNL1 LDHC LHX1 LOC124902436 LOC124904542 LOC124906010 LOXHD1 LRRC15
LRRC24 LRRC38 LRRC73 LRRK2 LRWD1 LYNX1 LZTS2 MAMLD1 MAN2B1 MAP10 MAT1A MESP1 MMP19 MRAP MS4A15 MSS51 MST1 MYBPHL NDC1 NDRG1 NECTIN4 NME5 NMUR2 NOD2 NOS2
NPFFR1 NR4A2 NUP85 OLAH OLFML1 OPALIN OPTC OR2AT4 OR51M1 OR6A2 OR6B1 P2RX1 P2RY13 PABPC1L2A PAQR6 PARP15 PCDHA5 PCDHB14 PCDHB15 PCDHGA3 PCDHGB5 PDE1B PDIA2 PIERCE2 PLEKHA6
PLET1 PLSCR2 PODN POPDC2 PPIAL4C PPP1R14D PRAP1 PRCD PRDM16 PRKG1 PRR15L PTGDS PTPRQ RAB36 RAD21L1 RAD23A RASGRP2 RASGRP4 RBM15 RBM24 RFX6 RGCC RIMS1 ROPN1B RPS9
RRH S100A1 SACK1A SCARA5 SCN2A SERPINE1 SFN SHISA3 SHISA4 SHISA8 SIPA1 SKIDA1 SLC19A3 SLC22A7 SLC25A41 SLC39A9 SLC49A3 SLC4A1 SLC67A1 SLC71A1 SMKR1 SNRPN SPACA9 SPI1 SPTB
SRPRA STX11 SUGP2 SV2C SYN3 TAB1 TAF9B TAS1R2 TDRD6 TECTA TEX19 TMC8 TMEM129 TMEM184A TMEM213 TMEM225B TMEM45B TMIE TMPRSS5 TNN TNRC6B TPTE TRIM15 TRIM71 TRIM72
TRIR TSGA13 TTC1 TTC16 TTC22 TUBB8 UPK3A UPK3BL2 VAX2 VILL VPS52 VSTM1 VSX2 VWA2 VWC2L WBP2NL WDR64 XRN1 ZBED6 ZCWPW1 ZFP57 ZHX2 ZNF160 ZNF25 ZNF416
ZNF527 ZNF582

Silenced gene: TIMM44
